Gene list: CPC012 MCF7 24H-BRD-K16309743-10.0
Species: Homo sapiens
Database: Enrichr library LINCS L1000 Chem Pert
Set type: genes differentially expressed after treatment with a drug or compound
Resource: https://clue.io/

Up-regulated or higher (23):
- ABI2 (abl interactor 2)
- APOE (apolipoprotein E)
- ATRAID (all-trans retinoic acid induced differentiation factor)
- CAPN10 (calpain 10)
- CDK6 (cyclin dependent kinase 6)
- DAPK1 (death associated protein kinase 1)
- DDX31 (DEAD-box helicase 31)
- ESR1 (estrogen receptor 1)
- GTF3C2 (general transcription factor IIIC subunit 2)
- HTR3A (5-hydroxytryptamine receptor 3A)
- IMPG1 (interphotoreceptor matrix proteoglycan 1)
- KCNK5 (potassium two pore domain channel subfamily K member 5)
- KDELR2 (KDEL endoplasmic reticulum protein retention receptor 2)
- LAMA1 (laminin subunit alpha 1)
- NPM1 (nucleophosmin 1)
- NUCB1 (nucleobindin 1)
- PNP (purine nucleoside phosphorylase)
- PPP1CA (protein phosphatase 1 catalytic subunit alpha)
- PRAMEF11 (PRAME family member 11)
- PRKX (protein kinase cAMP-dependent X-linked catalytic subunit)
- PSMB5 (proteasome 20S subunit beta 5)
- TAPBPL (TAP binding protein like)
- TERF1 (telomeric repeat binding factor 1)

Down-regulated or lower (38):
- ABCD1 (ATP binding cassette subfamily D member 1)
- ACTB (actin beta)
- ADAMTS9 (ADAM metallopeptidase with thrombospondin type 1 motif 9)
- ADSL (adenylosuccinate lyase)
- ALDH3B1 (aldehyde dehydrogenase 3 family member B1)
- AMZ2 (archaelysin family metallopeptidase 2)
- ANKRD36BP2 (ankyrin repeat domain 36B pseudogene 2)
- AOX1 (aldehyde oxidase 1)
- APC2 (APC regulator of Wnt signaling pathway 2)
- ARHGAP35 (Rho GTPase activating protein 35)
- ATP8B4 (ATPase phospholipid transporting 8B4 (putative))
- BABAM2 (BRISC and BRCA1 A complex member 2)
- BCAR3 (BCAR3 adaptor protein, NSP family member)
- BCKDK (branched chain keto acid dehydrogenase kinase)
- BCL10 (BCL10 immune signaling adaptor)
- BNC2 (basonuclin zinc finger protein 2)
- CACYBP (calcyclin binding protein)
- CASKIN2 (CASK interacting protein 2)
- CCDC25 (coiled-coil domain containing 25)
- CD33 (CD33 molecule)
- CDT1 (chromatin licensing and DNA replication factor 1)
- CEBPE (CCAAT enhancer binding protein epsilon)
- CES3 (carboxylesterase 3)
- CRB1 (crumbs cell polarity complex component 1)
- DECR1 (2,4-dienoyl-CoA reductase 1)
- DHX9 (DExH-box helicase 9)
- DUSP3 (dual specificity phosphatase 3)
- EGFR (epidermal growth factor receptor)
- EPB41L1 (erythrocyte membrane protein band 4.1 like 1)
- ERBB2 (erb-b2 receptor tyrosine kinase 2)
- IFNA2 (interferon alpha 2)
- JMJD6 (jumonji domain containing 6, arginine demethylase and lysine hydroxylase)
- LSR (lipolysis stimulated lipoprotein receptor)
- MYL9 (myosin light chain 9)
- PIP4K2B (phosphatidylinositol-5-phosphate 4-kinase type 2 beta)
- STAT5B (signal transducer and activator of transcription 5B)
- TIMM17B (translocase of inner mitochondrial membrane 17B)
- TOR1A (torsin family 1 member A)
